Perturb_523_KD_PKR/BRF1_SRP382324
Homo sapiens, Harmonizome dataset PerturbAtlas Signatures of Differentially Expressed Genes for Gene Perturbations

KD perturbation targeting PKR/BRF1 in A549 cell line (Study accession: SRP382324) (PerturbAtlas)

Set type: gene perturbation
Association: gene-gene perturbation associations by differential expression of gene A following perturbation of gene B
Measurement: gene expression by RNA-seq

Increased expression (72):
MXRA8, VTI1B, LDLRAD2, SNRPA, TMEM63A, ZKSCAN3, MMP24OS, MED16, THBS1, PAQR3, BBIP1, NME7, TNC, HRNR, TNFSF8, ZNF575, TSC2, ACBD6, FBXO44, IQGAP2, NUP62, TMEM258, POLR2L, TMEM92, TCF19,
TRABD2A, YPEL4, PFKFB2, DDX18, ANKRD11, HOOK2, STRADB, UQCC2, PROB1, UQCC6, GAS6, ASIC5, NR1H3, CRACR2B, HBP1, C20orf144, C22orf15, PDGFRL, PDAP1, NOPCHAP1, AGK, ARSD, GRIN3A, CCN5, GARIN5A,
CPLX2, TPSG1, MRNIP, NKX6-2, TSTD2, COXFA4L2, ADGRG5, GULP1, C9orf50, SLC29A2, SLC26A1, MMACHC, VSIG10L, ATP6V1C2, TCP1, ITGB1BP1, CNIH3, FSIP1, KRR1, C12orf43, FADS1, POLRMT

Decreased expression (89):
GADD45GIP1, DMAC2L, DENND3, SDR39U1, ABI2, HAS3, FAAP100, DNAH10, C15orf40, CDH4, DYM, FXR2, CARHSP1, ACTMAP, CYP2W1, NGEF, PRPH, CYFIP1, CORO1B, C9orf43, IQCK, PPP2R3B, ZNF232, BSN, SOX15,
LRRC75A, SRRT, ABR, ARL10, PACS2, XYLT2, BRSK2, CCNB2, EIF3G, PHF1, FBXL19, DYNLL1, PIEZO1, LRRN2, TRIM41, SLC46A1, WWP1, SH2D2A, MYRF, TMEM190, DPP3, SLC68A1, PLLP, LSM8, SLC49A3,
SLC38A10, TMOD1, FHOD1, HIF1AN, GDPGP1, NECTIN3, ZNF862, KRT18, TATDN1, RNF39, PLA2G6, TOP1MT, ZBTB17, ST3GAL6, ALG1, ZSCAN32, TP53TG5, WDR59, SPTB, IAH1, RNF213, HSPB6, LYRM2, YIF1B, JAKMIP3,
SCAND1, CAMSAP3, ANO9, ACOT2, FGD1, NUDT6, RBBP4, UNK, BICDL2, MCMDC2, ERI2, PLEKHG4B, ALDH6A1, NCAPH2
